# Infigratinib_LS 180

Organism: Homo sapiens
Source: Harmonizome dataset Tahoe Therapeutics Tahoe 100M Perturbation Atlas
Set type: drug perturbation
Association: gene-drug perturbation associations by differential expression of gene following drug perturbation
Measurement: gene expression by RNA-seq

Infigratinib perturbation in LS 180 cell line (Tahoe Therapeutics)

Increased expression (100):
PTMA, LDHA, HSP90B1, ENO1, KRT8, FTH1, PHLDA1, CALR, KRT18, SLC12A2, PKM, FAT1, CEMIP, PABPC1, LOC112694756, MLEC, DNAJC5, YBX1, LOC102724023, EEF1G, NPM1, B2M, PCBP2, SLC2A1, HNRNPA1,
S100A6, MT2A, RPLP1, AREG, RPL23, RPS18, MYO1E, TPM3, LGALS3, P4HB, RPS8, SPTBN1, POTEF, MYL6, TUBA1B, PGK1, EXT1, KRT19, GPRC5A, CANX, HNRNPA2B1, RPL31, SOX9, RPS19, EEF2,
MCL1, SPDYA, GSTP1, PDIA6, EIF4G1, RPS17, RPS4X, LGR4, SET, FOS, RAN, RACK1, RPL35A, CENPF, APLP2, MARCHF3, LDHB, SERBP1, KIF5B, VCL, CD9, MT1E, PRKDC, PPP3CA, NEBL,
ATP2A2, TPI1, TMBIM6, PDIA3, TSC22D1, PDIA4, TMSB10, RPL35, RPS26, ATP5F1A, PLOD2, MUC13, EIF4B, OASL, ISG15, RPL27A, GAPDH, EPHB2, TOP2A, QSOX1, BTN3A3, SMC1A, TRIM2, CLDN7, RPLP0

Decreased expression (100):
- NPSR1 (neuropeptide S receptor 1)
- SLC7A11 (solute carrier family 7 member 11)
- HSP90AA1 (heat shock protein 90 alpha family class A member 1)
- TPT1 (tumor protein, translationally-controlled 1)
- CD55 (CD55 molecule (Cromer blood group))
- FLNB (filamin B)
- FTL (ferritin light chain)
- HSPD1 (heat shock protein family D (Hsp60) member 1)
- TXNRD1 (thioredoxin reductase 1)
- ASPH (aspartate beta-hydroxylase)
- ALCAM (activated leukocyte cell adhesion molecule)
- GREB1L (GREB1 like retinoic acid receptor coactivator)
- NCOR1 (nuclear receptor corepressor 1)
- ITGA6 (integrin subunit alpha 6)
- ANTXR2 (ANTXR cell adhesion molecule 2)
- FERMT1 (FERM domain containing kindlin 1)
- ONECUT3 (one cut homeobox 3)
- APBB2 (amyloid beta precursor protein binding family B member 2)
- GRIN2B (glutamate ionotropic receptor NMDA type subunit 2B)
- PCDHB16 (protocadherin beta 16)
- NALF1 (NALCN channel auxiliary factor 1)
- H1-0 (H1.0 linker histone)
- AGAP1 (ArfGAP with GTPase domain, ankyrin repeat and PH domain 1)
- ABCC3 (ATP binding cassette subfamily C member 3)
- CAMK2D (calcium/calmodulin dependent protein kinase II delta)
- BAZ2B (bromodomain adjacent to zinc finger domain 2B)
- CDC42BPA (CDC42 binding protein kinase alpha)
- JMJD1C (jumonji domain containing 1C)
- HSPH1 (heat shock protein family H (Hsp110) member 1)
- RPS6 (ribosomal protein S6)
- PNISR (PNN interacting serine and arginine rich protein)
- NDRG1 (N-myc downstream regulated 1)
- RBM39 (RNA binding motif protein 39)
- ZFAND3 (zinc finger AN1-type containing 3)
- NFIA (nuclear factor I A)
- ITGA2 (integrin subunit alpha 2)
- ANXA2 (annexin A2)
- PPP2R2A (protein phosphatase 2 regulatory subunit Balpha)
- ACTG1 (actin gamma 1)
- ARHGAP5 (Rho GTPase activating protein 5)
- PATJ (PATJ crumbs cell polarity complex component)
- LRRFIP1 (LRR binding FLII interacting protein 1)
- SLC35F3 (solute carrier family 35 member F3)
- MAML3 (mastermind like transcriptional coactivator 3)
- DNAJA1 (DnaJ heat shock protein family (Hsp40) member A1)
- MGST1 (microsomal glutathione S-transferase 1)
- HSPA8 (heat shock protein family A (Hsp70) member 8)
- CCSER1 (coiled-coil serine rich protein 1)
- RPS2 (ribosomal protein S2)
- SLC38A2 (solute carrier family 38 member 2)
- FOXO1 (forkhead box O1)
- CYP3A5 (cytochrome P450 family 3 subfamily A member 5)
- SBF2 (SET binding factor 2)
- ETS2 (ETS proto-oncogene 2, transcription factor)
- H1-4 (H1.4 linker histone, cluster member)
- ANKRD11 (ankyrin repeat domain 11)
- DSG2 (desmoglein 2)
- DLGAP1 (DLG associated protein 1)
- PARP4 (poly(ADP-ribose) polymerase family member 4)
- EHBP1 (EH domain binding protein 1)
- RNF217 (ring finger protein 217)
- FAM13A (family with sequence similarity 13 member A)
- ABHD17C (abhydrolase domain containing 17C, depalmitoylase)
- SLCO1B3 (solute carrier organic anion transporter family member 1B3)
- GCC2 (GRIP and coiled-coil domain containing 2)
- ARL15 (ARF like GTPase 15)
- EPCAM (epithelial cell adhesion molecule)
- SETD5 (SET domain containing 5)
- FRMD5 (FERM domain containing 5)
- FER (FER tyrosine kinase)
- ATP8A1 (ATPase phospholipid transporting 8A1)
- PRRC2C (proline rich coiled-coil 2C)
- BACE2 (beta-secretase 2)
- SMYD3 (SET and MYND domain containing 3)
- SIPA1L1 (signal induced proliferation associated 1 like 1)
- ZMYM2 (zinc finger MYM-type containing 2)
- PPARG (peroxisome proliferator activated receptor gamma)
- RPS6KA2 (ribosomal protein S6 kinase A2)
- LAMC2 (laminin subunit gamma 2)
- ATXN1 (ataxin 1)
- SSH2 (slingshot protein phosphatase 2)
- TRIO (trio Rho guanine nucleotide exchange factor)
- BCAT1 (branched chain amino acid transaminase 1)
- LAMA4 (laminin subunit alpha 4)
- EIF1 (eukaryotic translation initiation factor 1)
- AP2B1 (adaptor related protein complex 2 subunit beta 1)
- DNAJB1 (DnaJ heat shock protein family (Hsp40) member B1)
- TCF12 (transcription factor 12)
- ITFG1 (integrin alpha FG-GAP repeat containing 1)
- GARS1 (glycyl-tRNA synthetase 1)
- GULP1 (GULP PTB domain containing engulfment adaptor 1)
- DCBLD2 (discoidin, CUB and LCCL domain containing 2)
- CADPS (calcium dependent secretion activator)
- GPHN (gephyrin)
- PCED1B (PC-esterase domain containing 1B)
- FUT8 (fucosyltransferase 8)
- S100P (S100 calcium binding protein P)
- PTPRR (protein tyrosine phosphatase receptor type R)
- PDS5A (PDS5 cohesin associated factor A)
- KDM3A (lysine demethylase 3A)
